# CPC003 PC3 24H-pha 665752-10.0

Organism: Homo sapiens
Source: Enrichr library LINCS L1000 Chem Pert
Set type: genes differentially expressed after treatment with a drug or compound
Resource: https://clue.io/

Up-regulated or higher (45):
- CHRDL1 (chordin like 1)
- BATF (basic leucine zipper ATF-like transcription factor)
- GUCY1B1 (guanylate cyclase 1 soluble subunit beta 1)
- EPPK1 (epiplakin 1)
- BAHCC1 (BAH domain and coiled-coil containing 1)
- GMNN (geminin DNA replication inhibitor)
- ULK2 (unc-51 like autophagy activating kinase 2)
- CFAP45 (cilia and flagella associated protein 45)
- IL17RC (interleukin 17 receptor C)
- CIZ1 (CDKN1A interacting zinc finger protein 1)
- CHRND (cholinergic receptor nicotinic delta subunit)
- ABI2 (abl interactor 2)
- ACAA2 (acetyl-CoA acyltransferase 2)
- CBFA2T2 (CBFA2/RUNX1 partner transcriptional co-repressor 2)
- DSG2 (desmoglein 2)
- CLPX (caseinolytic mitochondrial matrix peptidase chaperone subunit X)
- CLTA (clathrin light chain A)
- DLGAP1 (DLG associated protein 1)
- GHR (growth hormone receptor)
- BRAP (BRCA1 associated protein)
- CDK2 (cyclin dependent kinase 2)
- GNB5 (G protein subunit beta 5)
- CA12 (carbonic anhydrase 12)
- CCL17 (C-C motif chemokine ligand 17)
- JMJD7 (jumonji domain containing 7)
- CACYBP (calcyclin binding protein)
- L1CAM (L1 cell adhesion molecule)
- DNAJC9 (DnaJ heat shock protein family (Hsp40) member C9)
- ARHGAP28 (Rho GTPase activating protein 28)
- ARID4B (AT-rich interaction domain 4B)
- NAXD (NAD(P)HX dehydratase)
- IL21R (interleukin 21 receptor)
- DNAI2 (dynein axonemal intermediate chain 2)
- ADH5 (alcohol dehydrogenase 5 (class III), chi polypeptide)
- ABL1 (ABL proto-oncogene 1, non-receptor tyrosine kinase)
- CLCN7 (Cl-/H+ antiporter 7)
- HUS1 (HUS1 checkpoint clamp component)
- DUSP22 (dual specificity phosphatase 22)
- EP400 (E1A binding protein p400)
- ESR1 (estrogen receptor 1)
- ADAP1 (ArfGAP with dual PH domains 1)
- BLTP1 (bridge-like lipid transfer protein family member 1)
- APMAP (adipocyte plasma membrane associated protein)
- DLGAP4 (DLG associated protein 4)
- NOTCH1 (notch receptor 1)

Down-regulated or lower (4):
PAFAH1B3, PPIB, AP3S2, CAPN10
